# Dhx36 Missing Understand G-Quadruplex GSE105173 1

Organism: Homo sapiens
Source: Enrichr library RNAseq Automatic GEO Signatures Human
Set type: genes differentially expressed between conditions of a GEO RNA-seq study

Up-regulated or higher (250):
ABCA7, ABI1, ACIN1, ACTN4, ACTR1B, ADGRL1, AFF4, AFTPH, AIFM2, AKIRIN2, ALG5, AMMECR1L, APLP1, ARHGAP5, ARID3A, ASH1L, ATF6B, ATF7IP, ATPAF1, AUTS2, BAZ1B, BBC3, BLZF1, C19orf47, CAPN7,
CBFB, CBX1, CBX4, CCND3, CCNG2, CCT6A3P, CCZ1, CDC16, CHD2, CHMP4B, CLK2, CLPX, CTSZ, CYTH1, DARS1, DAXX, DCP1B, DDX42, DDX6, DIRAS1, DMPK, DNAH17, DNPEP, DOCK3, DTNBP1,
DUSP7, DYNLL2, DYRK1A, DZIP1, EBF3, EEF1A2, EEFSEC, ELAVL2, ELF2, ENTR1, EPHA5, ERF, ETV3, EXOC3, FAM193B, FAT3, FBXL19, FLOT1, FOXO1, FOXO3, FRA10AC1, GATAD2B, GGT7, GIPC1, GNAZ,
GNB1, GPN1, GRAMD4, GTF2A1, HDAC11, HDAC3, HEMK1, HEXIM1, HIPK2, HNRNPUL2, HOXA9, HOXB3, HS2ST1, IFFO2, IGF2, ILRUN, INAFM1, INCENP, INHBB, IQCE, IRX5, KAT5, KAT6A, KBTBD2, KCTD15,
KIAA1958, KIF13B, KIF18B, KLF13, KLF16, KLHL17, LEMD2, LHFPL4, LRRC1, LSM14B, MACROH2A1, MAFK, MANF, MAP2K7, MAP3K4, MAPK3, MAPK4, MAPRE1, MBD1, MBIP, MED10, MEPCE, METRNL, MEX3D, MID1IP1,
MKI67, MLLT10, MON1A, MOSMO, MSI2, MTA3, MTPN, MTSS2, MYLIP, NAB2, NBPF12, NBPF14, NBPF15, NBPF19, NBPF20, NELFB, NR3C2, NSD3, NUB1, NUS1, OGA, OSR2, OTUD7B, PCCA, PCNP,
PHF21B, PHF23, PHLDA3, PIP4P1, PKP4, PLCG1, POGZ, POU2F1, POU3F2, PPM1A, PPP1CB, PPP1CC, PPP1R12C, PPP1R8, PPP2CB, PRKACA, PRKRIP1, PTPN12, PURB, PXDC1, PXK, RAB35, RAB5A, RAD23B, RAP1A,
RASSF1, RBM27, RFC2, RGS14, RPAP3, RPS6P20, RRAGC, RYBP, SACK1H, SENP3, SET, SETX, SH2D5, SH3GLB2, SIX2, SLC12A4, SLC22A15, SLC25A10, SLC25A28, SLC45A4, SMOX, SMURF1, SNX15, SPINDOC, SPOPL,
SPR, SRF, SS18L1, SSBP3, STC2, STX18, STX7, TAB2, TATDN2, TC2N, TERF2, TFE3, TFEB, THRAP3, TIPARP, TMEM121, TMEM80, TMLHE, TNPO2, TOP6BL, TOR1A, TPRG1L, TRA2A, TRIO, TRIP10,
TUSC1, U2AF1, UBALD2, UBQLN1, VEZF1, VKORC1L1, WAC, WDR82, XPO7, YY1AP1, ZBTB18, ZBTB35, ZBTB7B, ZFAND3, ZNF217, ZNF536, ZNF589, ZNF607, ZNF609, ZNF653, ZNF697, ZNF709, ZNF740, ZNF767P, ZNF768

Down-regulated or lower (250):
NDUFAF3, MT2A, SKIC8, AMOT, SLC39A6, OST4, NACA3P, CUTA, SULT1A1, CSRP2, MRPL54, ADCY2, MT1X, IAH1, ALG3, COPS9, COA3, NDUFA12, MRPS6, JMJD4, NTHL1, H1-3, SLC25A1, MLX, CH17-260O16.1,
TSC22D3, NSA2, NOL12, DDX19B, H2BC26, DDX47, GLA, RP11-34P1.2, G6PC3, HSPA1B, MIEN1, RPLP1, GNB1L, SNRPEP2, SLIRP, DNAJC19, TLCD1, SQLE, NEFL, NDUFB7, ATP5MK, RPL17, H2BC10, C1orf53, C1QBP,
MED15, RPL28, HES1, MRPL40, RPAIN, PIGP, LTA4H, LAMTOR4, RPL34, IDI1, VIM, CYBA, RPS7, MPI, ATOX1, RPL26, TST, MIF, HDDC3, NME1, H3C10, COMMD4, PRDX6, PAM16, H4C8,
TYSND1, CDR1, TSPO, SCML1, SNRPF, TIMM8B, NENF, H2AC25, RPS19BP1, MICOS13, MCRS1, POLR2F, APRT, TMEM256, ECI1, POP5, TSTD1, PUDP, MRPL55, MGST1, GK, POLR2H, ADSL, COPRS, RPL23,
PSMB10, METTL26, CTB-63M22.1, COX6A1P2, ACAT2, BOLA2B, SLC25A3, NDUFB10, MID1, ARL6IP4, NME3, TXNDC17, EMC6, CEBPE, TRIAP1, PAFAH1B3, NAA38, TTC13, NUDT1, SNRPD1, RPL35A, GNPAT, MED24, GAL, RPL41P2,
ANOS1, RASL10B, ORMDL2, ERAL1, PEMT, RPL23A, SMYD2, SNRPE, RAI2, ATP5ME, PHF5A, AC004057.1, MTLN, PSMB5, SNU13, DGCR6L, GSTP1, MFF, COPS8, PGP, RNF187, KRT19, PSMB6, SELENOP, TRAP1,
TARBP2, C15orf61, SAT2, SNRPD3, YDJC, C12orf57, MPDU1, PSMB3, TMEM107, TXN2, PRKAG1, ACTG1, SDF2L1, COX14, ELP5, KRT10-AS1, MED11, TUBG1, TOMM20, RAB9A, MPG, H2AC15, MMAB, POLR3K, BTF3,
TOMM22, AC090498.1, TOMM7, ELOB, RAMP1, TUBA1B, OVCA2, GSTO1, TMEM208, NAA10, COMMD6, MRPL53, UQCC6, LAMA4, PFDN5, RPL13A, HMGCR, SLC25A6, CARHSP1, RPLP0, RBX1, MRPL52, EBP, MLST8, NR2F2,
MRPL45, CD99, RP11-435F13.2, NPRL3, SMN1, H3P6, MRPL23, HOXA13, RPUSD1, LY6G6D, SEC11C, UQCR10, DDT, SLC25A11, JMJD8, EIF3K, RPL19, COMT, PTRHD1, FMC1, AFF2, TCEAL8, UBXN8, TMEM141, MED31,
RPS17, ROMO1, CHURC1, PRDX4, RAB34, ATP5MC2, H3C4, MRPL51, RBIS, MRPS34, PSEN2, NDUFS4, SNRPD2, COA6, PDGFD, SYAP1, MRPS11, PEG10, RPS26, LDHB, PGLS, EMG1, CISD3, NDUFV2, MRPL27

Study: GSE105173
